Set: Hdl Saa1 Classical Cd16 GSE134591 1
Species: Homo sapiens
Database: Enrichr library RNAseq Automatic GEO Signatures Human
Study: GSE134591
Set type: genes differentially expressed between conditions of a GEO RNA-seq study

Up-regulated or higher (250):
ABCA1, ACSL1, ADAP1, ADM, ADORA2A, AGO2, ANKRD37, APBB3, ATP13A3, ATP1B3, B3GNT8, B9D2, BACH1, BASP1, BCAS1, BCL2A1, BCL6, BNIP3, BRAF, BSDC1, BTBD3, BTG3, BZW1, C1orf122, C1QTNF1,
CARD19, CASP5, CCL20, CD274, CDC42EP2, CDK14, CDYL2, CETN2, CHST15, CKAP4, CPD, CRY1, CSNK1E, CSRNP1, CSRNP2, CXCL2, CXCL3, CXCL6, CYP27B1, CYSTM1, CYTH2, CYTIP, DCUN1D3, DDA1, DDIT4,
DDR1, DDX60L, DGKI, DHX34, DNAJB2, DNAL4, DUSP1, DUSP2, DVL1, DYNC2I2, EAF1, EHD1, EIF4G2, ELL2, ELMO2, EMILIN2, ENO2, ENTPD7, ERGIC1, FADS3, FAM124A, FAM131A, FEZ1, FGF2, FGFRL1,
FIGNL1, FLT1, FMNL2, FOSL2, FZR1, GBE1, GDI1, GET1, GFOD2, GK, GK5, GLTP, GNL1, GTPBP2, HAS1, HILPDA, HLA-E, HLX, HMGN2P46, HRH1, HS3ST3B1, HSPA13, HTR7, HYCC1, IER3,
IER5, IFT88, IL1A, IL36G, INSIG2, IRAK2, IRGQ, IRS2, ITGB1, JMJD6, KDM3A, KIF3A, KIF3B, KLC2, KREMEN1, LAIR1, LRP10, LRWD1, LYN, MAP2K1, MAP3K5, MAPK8, MAPKAPK2, MEF2D, MEI1,
METRNL, MFAP3, MFSD2A, MICALL1, MMP14, MRPL52, MTF1, MTHFS, MYADM, NDEL1, NDRG1, NFKBIZ, NINJ1, NPTN, NT5E, OSBPL8, OXSR1, P4HA1, PANX1, PCGF3, PDK1, PER1, PFKFB3, PGK1, PHF1,
PIGA, PIK3AP1, PIM1, PIM2, PKIG, PLAC8, PLAGL2, PLAUR, PLEKHG2, PLK3, PNKD, PNMA1, POFUT2, PPIF, PROB1, RAB28, RAB2B, RABGEF1, RHOH, RIMKLB, RIPOR2, RNF11, RNF19B, RP11-211G3.2, RP11-34E5.4,
RP11-354B3.1, RP11-465B22.3, RP11-484L7.2, RP11-626A5.2, RUBCNL, RUNX3, RUSC2, SAMD4B, SAMD8, SAXO6, SEC22C, SELENOS, SEMA4C, SERPINB9, SESN2, SGMS1, SLAMF1, SLC2A1, SLC2A3, SLC3A2, SLC4A2, SLC7A7, SLCO4A1, SMIM3, SMS,
SNX25, SNX9, SOD2, SOX5, SPATA13, SPATA2L, SRA1, ST20, ST20-MTHFS, STK10, STK35, STK40, STRN3, STX1A, STX2, SWT1, TBC1D16, TCF7L2, TCTN2, TGIF1, TGM2, TMEM106A, TMEM115, TMEM184B, TMEM234,
TMEM67, TNFRSF10D, TNFRSF1B, TOM1, TP53BP1, TRAF3IP2, TREML2, TRIB1, TRIM36, TRIP10, TUBE1, TULP3, UBXN2A, UPP1, VEGFA, VLDLR, VNN3P, VRK3, WDR13, WDR35, YRDC, ZBED5, ZBTB17, ZC3H12A, ZFYVE9

Down-regulated or lower (250):
OXER1, SLC2A9, PRCP, PPA1, COX18, SLC9A9, DNAJC10, PADI2, HLA-DMA, TMEM192, SLC46A1, GPD1L, TRIM22, AP1S2, AOAH, OTULINL, MCTP1, DTWD2, KCTD9P1, LIMA1, FAM78A, VPS50, SRGAP3, SHOC1, RP11-686D22.7,
NECTIN4, DNASE2, MIS18BP1, CST6, TXNDC16, CIITA, EPB41, RERE, DISC1, PCYOX1L, TMEM126B, CYP2S1, ELMO1, FNTB, OSGEPL1, GIMAP4, TCF4, PTPN18, BTN2A2, TMEM144, GPR82, PFKFB2, NHS, CAMK1D, CLCN5,
STAC3, NUDT16, PARP9, TTYH2, LDLRAD4, PDIK1L, TOR3A, DAPK1, ATXN7L1, ZNF362, MBNL3, RFX5, CAMKK2, UBA7, SP110, TTF2, ITM2B, VCL, ADAM28, DIS3L, HMGN3, RCBTB1, HACD4, PIWIL4, DIPK2A,
C5, TRIM34, AKR1A1, BLNK, SLC66A3, CD84, TNFSF10, ERP29, MAP3K6, SLC46A3, ABHD10, NNT, RNF217, FUCA1, TPCN1, FRMD4B, MNDA, DCLRE1C, TP53, EIF2AK2, MPHOSPH9, HAUS4, PNPO, P2RY13, MARVELD1,
LYZ, WDR7, SERPINF2, MAGEF1, GSTK1, LGALS2, ARHGAP15, VWA5A, HEATR5A, SERPINF1, DBP, KAT14, MPP1, GAB3, ZFP36L2, WDR81, AIFM3, ST6GAL1, GIMAP2, SARM1, HLA-DRA, GUCY2C, EEF2K, SETDB2, MVB12B,
SLX4IP, PIP5K1B, IQSEC2, SMARCD3, FCHSD2, UVRAG, CTSO, IRAG2, SMCO4, SUOX, PIGK, GANC, EXOC4, PLCL2, TNFRSF10C, DENND4A, HVCN1, CRYBG1, TM7SF3, TFEC, GPAM, CD302, MCEE, ALDH2, SCPEP1,
FZD2, TMT1A, ENPP2, NUDT3, SCIMP, IL18, HHEX, MCCC1, NOD1, CSTA, CD4, NHLRC3, NME8, KHK, LDHB, GASK1B, TBC1D4, OXA1L, SLC16A5, RBMS2, NFE2L3, ITIH4, ADA2, PLCB2, GMDS,
FAM53B, IMP3, ASB13, CTSS, SCP2, RPL7AP64, PARL, WDR89, PALD1, GCNT2, OSBPL1A, SAMHD1, CR1, TLR5, FUCA2, GALM, TSHZ1, CPVL, PAQR3, ALPK1, TRUB1, GPR141, SLFN12, DPYSL2, ADAMDEC1,
LPCAT2, C2CD2, PLCL1, DST, TCEAL1, LY86, CD74, PLBD1, PARP1, PLEKHA2, PEBP1, CRTAP, SPECC1, MPPE1, ITPR1, NHSL2, TMLHE, TNFSF13B, ZBED3, SLC25A12, HLA-DMB, UTRN, FILIP1L, HADH, SNX29,
BLVRB, NARS1, MTERF3, ACP5, ASGR1, CD36, ENTPD1, PPT1, ARHGAP20, RAD50, CHN2, CPED1, DTD2, KLF7, OSBPL3, ATM, PIAS2, NUP210, SLC8A1, LACTB2, ITPKB, FOCAD, GIMAP8, UTP18, TMEM86A
